Gene set: SYK_druginhibition_154_GSE34176
Species: Homo sapiens
Database: Enrichr library Kinase Perturbations from GEO
Study: GSE34176
Set type: genes differentially expressed after knockdown, knockout, mutation or overexpression of the named gene
Resource: http://www.ncbi.nlm.nih.gov/geo/

Up-regulated or higher (300):
FAIM2, ITIH5, ATP5ME, SLC12A9, FPR1, GREM1, CD79B, PAQR5, CACNA1E, ST14, MINK1, RPL15, DOP1B, ADGRA3, RPL10, TFPI, RPL27, WAS, CAP2, GH1, NDRG3, INTS11, ICAM1, RPS3A, SIGLEC6,
ACKR4, HLA-A, PNPLA2, CA12, SRSF5, HBB, ATP8A2, DCAF8, LILRB5, HIVEP2, SND1, PTPRO, RPL10A, DYNC1I1, PSMD4, LRRC17, RNFT2, CFTR, BRD1, SRPX2, MAGI2, PSIP1, CH25H, CYTH2, ORC3,
PML, EEF1D, TMEM123, EIF2D, FOLR1, FXR1, TNRC6B, VPS35, FUT6, ASIC1, COMMD3, LOC647859, COL8A1, TMEM59, MOBP, SLC9A2, DPYSL4, TGM3, BMP7, ADGRB3, GP2, ADAM7, NLRP1, RPL17, DSTYK,
TF, BTF3, TRERF1, TNFRSF1B, EDN1, AKTIP, PCNX2, TRMT112, MAPKAPK5-AS1, OXTR, CXCL5, ARGLU1, FUCA1, KCNMA1, CPNE1, MYH14, EPS8L1, SGCD, IL4R, MAST1, TAL1, CIB2, MLXIP, PCSK5, ADAM12,
AKAP4, MAP7, TMEM131L, EAPP, MLN, RBMS2, HSPB3, GJA1, GPD1, CCL18, TMEM212, KCNJ15, MAGEF1, MUC4, AKR1D1, TAF7L, IP6K2, TMCC2, PHLDA1, DOCK10, FLOT1, RPL32, MGAM, NPY2R, DYNLRB1,
ETV1, MAPK8, SHISAL1, GPR4, FCAR, ATP10A, PDCD1LG2, PKP2, ETV5, TMEM134, NOD2, RBMXL2, RPL11, VRK3, POPDC2, MB, RPS8, CDH4, APBA3, CYP2E1, SLC25A16, CALCRL, THPO, RPL13A, MCM3AP,
CTF1, VPS13C, NDE1, RPL13, SURF1, CYLC1, LINC00328, FUT2, RPL29, RPL39, HEATR6, CAV2, SOBP, CCDC40, AP1G2, YWHAB, MNDA, SZT2, HERC2P8, ALDH5A1, TRO, PIK3CD, STYK1, SERPINC1, H4C6,
KLHL21, RBM26, CHD5, AKAP9, ATP2B2, RPS15A, PTGER3, EDF1, HEMK1, PGLS, PNLIPRP2, PIM2, BRD8, PARP6, ACRV1, ATP9B, GRIN2C, TRIM10, SGSH, SLAMF8, TNS1, RPS24, DYNC2H1, SPTAN1, KDM5B,
CTDSPL, MTUS2, SNTB1, HOXB6, UBXN1, FGF17, HOXC5, RNF24, PLCL2, ABCB11, CD6, CUL4B, PRR34, USP4, CCNL1, CTSW, PDPK1, NPEPL1, RPS17, WDR48, RASAL1, TRPV6, LINC01482, BBLN, KAT6A,
MAPK8IP1, MED26, FAR2, EFEMP1, RARG, CCKBR, CSF3R, NID1, NXF2, RAB6B, EPAS1, NCR2, CMKLR2, UGT2B15, NCOA4, PAPSS2, ANKZF1, LGALS4, SRPK2, CNTNAP2, NARF, CA4, INTS8, EGFR, RPS20,
RBBP6, RPL9, C8A, FOXO3, ATP13A1, CEACAM4, RAB5A, ZBTB48, H4C13, IFT70A, PMS2P4, RPS27, RAPGEF1, APBB1IP, SMAD1, SCG3, TBX6, PVR, PMS2P3, GLUL, VOPP1, OAZ2, RIMS3, MAP3K12, DNAJC4,
CARD14, CDH1, SLC26A4, SFI1, PDGFA, DPH5, IFNAR1, DCHS1, ADCY9, NSUN5P1, RPL3, KANSL1L, CD300A, RAC1, MAGEA6, DRAM1, EIF3L, MBP, IFIT3, DUSP21, DCTN3, PTPRN2, SMARCE1, DOCK9, SNF8

Down-regulated or lower (300):
ACP1, ACSL4, ACTB, ADAMTS5, ADRA1D, AFG2B, AIMP1, ANKHD1, ANKLE2, ANTXR1, APOBEC1, ARF1, ARHGAP22, ARHGDIA, ARID1A, ARL1, ARL4C, ARPC4, ASH2L, ATP5F1C, ATP6V0A2, BAZ1A, BCAN, BCAS2, BPTF,
BRCA1, BRCA2, BUD31, C1R, CALCR, CALM2, CALML4, CALR, CAND1, CAPZA1, CAPZB, CATR1, CBFB, CBX6, CCNC, CDC42, CDK1, CDV3, CENPI, CLDN4, CLN6, CLTC, CMC2, CNIH1, COL5A3,
COMMD8, COQ2, CORO1A, COX17, CXCL11, CYBRD1, DAD1, DDX39A, DDX3X, DGCR5, DIAPH1, DIAPH2, DLG4, DMAC2L, DNMT1, DR1, DTNB, E2F4, EBAG9, EEA1, EFCAB6, EGR4, EI24, EIF2B1, EIF4ENIF1,
EMC7, EPB41, EPHA4, ERGIC2, ESRRG, EZH2, FBXL18, FBXO4, FKBP15, FOLH1B, FTL, FUBP3, FXYD7, G3BP1, G3BP2, GAPDH, GAR1, GBA3, GCK, GDI2, GHITM, GLUD2, GM2A, GNAI3, GNAS,
GNB1, GNG5, GNMT, GPC1, GPR65, GRB2, GSK3B, H4C3, HAT1, HCCS, HDAC1, HIGD2A, HIVEP3, HMGB1, HMGN2, HNRNPD, HSD17B12, HSD17B6, HSPA12A, HUS1, IDI1, IFNA2, IGFBP3, IL15, IRAG2,
ITGA4, ITGB3, KBTBD4, KCNK10, KL, KXD1, LANCL2, LASP1, LCK, LCP1, LILRA5, LIMK2, LMNB1, LPCAT1, MACF1, MAF, MAP3K7, MAPK6, MAPK9, MAPRE1, MARCKSL1, MBD2, MBNL1, MCOLN1, MED6,
MEMO1, MERTK, METTL1, MFN2, MIOS, MLEC, MLX, MPC1, MRPL20, MS4A3, MVD, MYH11, MYO5C, NCAPG2, NDUFB4, NIPA2, NME8, NOP14-AS1, NSDHL, NSF, NUBP1, NUP107, NUP160, NUP50, OBI1,
OGDH, OR2J2, PAPOLA, PC, PDPN, PDXDC1, PFN1, PHACTR1, PHEX, PIAS2, PLA2G2A, PLA2G4A, PLEK, PNLIP, POMP, PPP2CA, PPP2R3C, PPP4R2, PRDX3, PREP, PRMT2IP, PRPSAP2, PSMC3IP, PSMD7, PTAFR,
PTEN, PTPN6, PTPRH, PTS, RAB14, RAB22A, RAB33A, RAB35, RAB7A, RAB8A, RAP2C, RARA, RBBP4, RBM3, RBPMS, RCAN1, RHOBTB2, RNF11, RNF115, RNF4, RO60, RPA3, RPS6KB1, RRM2, RRP12,
RUFY1, S100B, SC5D, SCFD1, SCML1, SCP2, SEC22A, SH2B2, SIRPB1, SLBP, SLC15A2, SLC25A5, SLC2A4RG, SLC2A6, SLC39A6, SLC39A8, SLC9A6, SMARCA1, SNAPC3, SNX1, SPCS2, SRP9, SSX2, STK17B, STMN1,
SUCLG2, SUV39H1, SUZ12, SYN3, SYNGR2, TAF5L, TCTN3, TDG, TEX14, TFRC, THOC1, THUMPD1, TIMM17A, TMA7, TMED10, TMED5, TMED7, TMEM106C, TMEM222, TNFRSF9, TOB2, TRIM58, TRMT11, TRMT5, TRMT61A,
TSNAX, TTF1, TWF1, TXNDC9, TYMS, UBE3A, UBTF, URB1, USP1, USP16, USP22, VAC14, VAPB, VDAC1, VRK1, WDR76, WTAP, WWTR1, XPNPEP1, XYLT1, YWHAQ, ZCCHC2, ZNF143, ZNF204P, ZNF207
